# CPC008 A375 6H-kuc104127 kuc104127n-10.0

Organism: Homo sapiens
Source: Enrichr library LINCS L1000 Chem Pert
Set type: genes differentially expressed after treatment with a drug or compound
Resource: https://clue.io/

Up-regulated or higher (32):
- AKAP13 (A-kinase anchoring protein 13)
- ALDOB (aldolase, fructose-bisphosphate B)
- AMT (aminomethyltransferase)
- AMZ2 (archaelysin family metallopeptidase 2)
- ATF7IP2 (activating transcription factor 7 interacting protein 2)
- ATP6V0C (ATPase H+ transporting V0 subunit c)
- CD55 (CD55 molecule (Cromer blood group))
- CDHR1 (cadherin related family member 1)
- CENPN (centromere protein N)
- CLDN7 (claudin 7)
- DCAF11 (DDB1 and CUL4 associated factor 11)
- DNAH17 (dynein axonemal heavy chain 17)
- DPM2 (dolichyl-phosphate mannosyltransferase subunit 2, regulatory)
- EHD1 (EH domain containing 1)
- HDC (histidine decarboxylase)
- IGFALS (insulin like growth factor binding protein acid labile subunit)
- INVS (inversin)
- ITGB3 (integrin subunit beta 3)
- KANSL1L (KAT8 regulatory NSL complex subunit 1 like)
- KAT7 (lysine acetyltransferase 7)
- KHDRBS3 (KH RNA binding domain containing, signal transduction associated 3)
- NR2F6 (nuclear receptor subfamily 2 group F member 6)
- PGRMC1 (progesterone receptor membrane component 1)
- PMP22 (peripheral myelin protein 22)
- PMPCA (peptidase, mitochondrial processing subunit alpha)
- PNLIPRP2 (pancreatic lipase related protein 2 (gene/pseudogene))
- PRY (PTPN13 like Y-linked)
- PTK2B (protein tyrosine kinase 2 beta)
- RNF34 (ring finger protein 34)
- ST3GAL6 (ST3 beta-galactoside alpha-2,3-sialyltransferase 6)
- SYNGR3 (synaptogyrin 3)
- XPNPEP2 (X-prolyl aminopeptidase 2)

Down-regulated or lower (12):
- CDC27 (cell division cycle 27)
- ENPP1 (ectonucleotide pyrophosphatase/phosphodiesterase 1)
- GYG2 (glycogenin 2)
- TOR1A (torsin family 1 member A)
- OPLAH (5-oxoprolinase, ATP-hydrolysing)
- GADD45B (growth arrest and DNA damage inducible beta)
- CDC14B (cell division cycle 14B)
- ESPN (espin)
- NR4A3 (nuclear receptor subfamily 4 group A member 3)
- PCBD1 (pterin-4 alpha-carbinolamine dehydratase 1)
- NRIP3 (nuclear receptor interacting protein 3)
- COPS8 (COP9 signalosome subunit 8)
